Set: CPC015 MCF7 6H-dexchlorpheniramine maleate-10.0
Species: Homo sapiens
Database: Enrichr library LINCS L1000 Chem Pert
Set type: genes differentially expressed after treatment with a drug or compound
Resource: https://clue.io/

Up-regulated or higher (9):
- CUL9 (cullin 9)
- NRSN2 (neurensin 2)
- APOA1 (apolipoprotein A1)
- FERMT2 (FERM domain containing kindlin 2)
- CCNC (cyclin C)
- XK (X-linked Kx blood group antigen, Kell and VPS13A binding protein)
- H2BC8 (H2B clustered histone 8)
- NRTN (neurturin)
- DDX31 (DEAD-box helicase 31)

Down-regulated or lower (4):
CHD3 FLT1 FUBP1 GPATCH8
